PNU-96415E
Homo sapiens, Enrichr library LINCS L1000 Chem Pert Consensus Sigs

Set type: genes differentially expressed after treatment with a drug or compound
Resource: https://maayanlab.cloud/sigcom-lincs/#/Download

Up-regulated or higher (249):
TCIM, MGLL, NEFH, PSMD10, CEACAM5, TP53I3, VCAM1, FRZB, SQLE, LRP4, ZNF589, IL1B, ALDH3B2, C2CD2, SUOX, GSTP1, TRIM16, ZBTB18, NID2, CD9, ALDOA, DNAJC12, CEBPZ, SLC12A7, CELSR1,
UPK1B, NPM3, SOX9, TIE1, CYP4B1, TSPYL5, PLAC8, SLC44A4, ABLIM1, ELN, CPS1, DUOX2, NUP93, ADA2, THEMIS2, AURKB, GNE, ADIRF, NUDT4, TBXAS1, EPAS1, SLC7A11, CTDSP1, RPS6KA2, KRT13,
MECOM, PSMD5, FSCN1, WNT5A, TRPM4, INHBB, YTHDF1, AKR1C1, DLK1, THBS4, NR2F1, HBB, MMP10, SH3BP4, SMARCA1, ICAM2, OLFML2A, SH3TC1, HOXC10, MARCKSL1, KCNN4, TBC1D8, AKR1C2, OS9, TGFA,
PDGFRB, KCTD12, PLAU, SH3PXD2A, CUX2, EMP1, SHB, COL5A2, GPATCH8, SRC, RPS4Y1, IGFBP4, GLCE, CKB, PCYOX1L, NMB, CD40, SPOCK2, GPRC5C, DACH1, FAM107A, KYNU, PWP1, VCL, GPX1,
S100P, CYP1B1, ARHGAP29, CTNND1, BGN, CDH6, SLC14A1, ARHGDIB, FABP5, ZNF532, SORD, NKX3-1, PRPF40A, BASP1, JAG1, BIK, CYTL1, OLFM1, OLFML2B, TM4SF1, RRBP1, CTDSPL, ELF3, NQO2, CSGALNACT1,
PAX5, PITPNC1, LARP1, CENPB, PBX1, ARMCX2, SIX1, LHFPL6, MAT2A, UBE2N, ADGRF5, EIF5B, NDRG3, TNFRSF21, FADS2, COL5A1, PACSIN3, NPAS2, CBR4, PMEPA1, TSPAN8, LAPTM4B, ITGBL1, SRD5A1, TNFRSF1A,
PPARG, LRRC17, MCOLN1, CALCA, ANXA1, CEMIP, CIT, CPT1A, NDUFS6, CXCL1, DGKD, PBX3, CEACAM6, S100A2, EPHA2, SERPINB9, CPE, CLDN10, ABCG1, MRPS16, ANOS1, TFF1, KDM5D, TMC5, FKBP10,
LAMB3, SUSD5, NGRN, FSTL1, CDC25B, SCRN1, ISCU, COL1A2, MAP4K4, TRIP6, TJP2, CHST1, SEMA3A, LIMA1, COMP, MSMB, LDLRAP1, SPATS2L, CAVIN2, PF4, RAB5B, TLR4, STAB1, ST6GAL1, HMGCS1,
TXNDC9, SLC15A2, CAST, NUP85, VWF, BID, SIRT3, MUC4, RNF144A, ID1, NBL1, DEPP1, MTUS1, MUC16, SORL1, FCER1A, TRIB2, SCGB1A1, SRGN, SPARC, COL3A1, ERG, TM9SF3, RUNX3, BHLHE41,
CLTA, NOTCH3, RASIP1, ASAP2, SYNPO, POMZP3, TIMP4, TACSTD2, CD93, TCF4, RGS5, CCL4, SPAG16, MCAM, PER3, ARMCX5, IFNGR2, RHOB, POLG2, ROBO1, SELE, GPX2, HSPG2, HSD17B4

Down-regulated or lower (246):
ABAT ABCA8 ABCB1 ADAMDEC1 ADAMTS1 ADH1B ADM AKAP12 AMIGO2 ANKRD10 APLP1 APOA1 APOBEC3B APOD AREG ARG1 ASNS ATP2B1 ATP6V1D AZGP1 BSG C1S C3 CA11 CA12
CA2 CA4 CAMP CAPN3 CAPZA2 CCNG2 CD163 CD59 CDC20 CDH3 CFD CGRRF1 CHI3L1 CHORDC1 CLDN8 CLDND1 CLIC4 CLTB CNN1 COQ8A CPOX CRYAB CTSK CXCL12 CXCL13
CXCL14 DENND1B DIO1 DIPK1A DKK1 DLD DNAJB9 DSP E2F2 EDN3 EGLN1 EIF5 ENO2 ENPP2 ENY2 EPCAM ESR1 F13A1 FGF9 FNDC3B FOLR1 FSD1 FXR1 GALNT12 GAS1
GATA6 GLDC GOLGA8A GPNMB GPX3 GRIA2 GUCA2A HACD1 HERPUD1 HILPDA HMOX1 HOPX HPGD HSD17B2 IDS IFI27 IFI6 IFRD1 IGFBP6 IL18 INSIG1 JMJD6 KAT2B KDM3A KLK5
KRT14 KRT19 KRT23 KRT81 LTF LY6E MAGEA3 MAGEA6 MAN1A1 MAOB MAP1LC3B MAP7 MARCO ME1 MFAP5 MICB MITF MME MMP9 MOSPD1 MSRB2 MT1E MT1F MT1G MT1H
MT1HL1 MT1M MT1X MT2A MXI1 MXRA7 MYOT NFAT5 NFE2L2 NIP7 NPRL2 NRCAM NRIP1 NRP1 NT5E NUP58 NUPR1 OAT OSER1 OVGP1 P2RX5 PAM PCK1 PCSK1N PDGFC
PDGFRA PDP1 PENK PHLPP2 PHYH PLA2G2A PLCL2 PLOD2 PLP1 PMP22 PNMA8A POSTN PPP4R3A PROM1 PSAP PSMA3 PSMC6 PSMD2 PSMD6 PTGIS PTP4A1 PTX3 PXMP2 RARRES1 RASGRP1
RBBP8 RBP1 RCAN1 REEP1 REG1A RGS4 RIOK3 RLF RND3 RNF11 RNF125 RNF128 RNF6 RNH1 ROPN1B RSL1D1 SCD5 SCGB1D2 SELENOT SERPINA3 SERPINA5 SFRP1 SKAP2 SLC25A36 SLC26A3
SLC2A5 SLC31A2 SLC39A14 SLC67A1 SLN SMURF2 SNX10 SOSTDC1 SOX10 SP140L STC2 STX3 SULT1A1 SYNM TCAF1 TENT5A TENT5C TFPI TFRC TGFBR3 THOC7 TLK2 TMEM45A TMEM70 TNC
TNNT1 TPBG TPD52L1 TPM4 TRAM1 TRPS1 TSPAN5 TSPYL2 TST UBE3C UBR2 UGT2B28 VSIG4 VTCN1 WIF1 YME1L1 ZBTB1 ZBTB10 ZG16 ZNF44 ZNF91
